Set: CPC012 PC3 6H-BRD-K05114711-10.0
Species: Homo sapiens
Database: Enrichr library LINCS L1000 Chem Pert
Set type: genes differentially expressed after treatment with a drug or compound
Resource: https://clue.io/

Up-regulated or higher (26):
CD55, C9, DAP, CIB2, BTC, HLA-DMA, DLK2, CDC34, PPP1R17, HMG20B, ADRA1A, HCG4B, BBS4, BMP1, AURKA, SPR, CYP3A43, CACNA1I, ABHD2, LINC01565, CBLB, COLGALT2, REX1BD, NALF2, ARID1A,
CLDN7

Down-regulated or lower (34):
- KARS1 (lysyl-tRNA synthetase 1)
- ULK2 (unc-51 like autophagy activating kinase 2)
- SMYD3 (SET and MYND domain containing 3)
- PRR14 (proline rich 14)
- TMEM106C (transmembrane protein 106C)
- NUDT21 (nudix hydrolase 21)
- ID4 (inhibitor of DNA binding 4)
- LMX1B (LIM homeobox transcription factor 1 beta)
- CGA (glycoprotein hormones, alpha polypeptide)
- PTPRC (protein tyrosine phosphatase receptor type C)
- EI24 (EI24 autophagy associated transmembrane protein)
- FSD1 (fibronectin type III and SPRY domain containing 1)
- ITGA5 (integrin subunit alpha 5)
- MAGI1 (membrane associated guanylate kinase, WW and PDZ domain containing 1)
- PROM1 (prominin 1)
- ENOPH1 (enolase-phosphatase 1)
- KIF18B (kinesin family member 18B)
- NRG1 (neuregulin 1)
- CHRNA5 (cholinergic receptor nicotinic alpha 5 subunit)
- ADCY9 (adenylate cyclase 9)
- HTR3A (5-hydroxytryptamine receptor 3A)
- PPFIBP1 (PPFIB scaffold protein 1)
- COPZ1 (coat protein complex I subunit zeta 1)
- ZKSCAN5 (zinc finger with KRAB and SCAN domains 5)
- CYP2E1 (cytochrome P450 family 2 subfamily E member 1)
- NR0B2 (nuclear receptor subfamily 0 group B member 2)
- HTR2C (5-hydroxytryptamine receptor 2C)
- CLEC16A (C-type lectin domain containing 16A)
- PPFIBP2 (PPFIB scaffold protein 2)
- PPIA (peptidylprolyl isomerase A)
- FZD9 (frizzled class receptor 9)
- LETM1 (leucine zipper and EF-hand containing transmembrane protein 1)
- ID3 (inhibitor of DNA binding 3)
- LOC100507009
